Organism: Homo sapiens
Source: DSigDB
Evidence: expression signature from Connectivity Map microarrays

Up in MCF7 cells (2):
- CFDP1 (chromatin remodeling protein CFDP1)
- LINC00273 (long independently transcribed non-coding RNA 273)

Down in PC3 cells (1):
- APP (amyloid beta precursor protein)

Compound: acetylsalicylsalicylic acid
